Organism: Homo sapiens
Source: BioGRID ORCS
Library: GECKO v2 (CRISPRn, knockout, Cas9)
Format: Pool, positive selection
Genes scored: 18902
Analysis: MaGeCK
Hit criterion: Score.3 (FDR) < 0.05
Study: Thomsen EA (2020), PMID 32585766

Hits (47):
- MS4A1 (membrane spanning 4-domains A1): MaGeCK Score 4.57e-20
- DDX5 (DEAD-box helicase 5): MaGeCK Score 1.54e-08
- BLNK (B cell linker): MaGeCK Score 1.78e-07
- CMIP (c-Maf inducing protein): MaGeCK Score 2.11e-06
- POU2F1 (POU class 2 homeobox 1): MaGeCK Score 4.05e-06
- PPP4R2 (protein phosphatase 4 regulatory subunit 2): MaGeCK Score 7.54e-06
- KPTN (kaptin, actin binding protein): MaGeCK Score 4.54e-05
- POLE3 (DNA polymerase epsilon 3, accessory subunit): MaGeCK Score 4.58e-05
- ARHGAP45 (Rho GTPase activating protein 45): MaGeCK Score 0.000109
- OTUD5 (OTU deubiquitinase 5): MaGeCK Score 0.000148
- CREBBP (CREB binding lysine acetyltransferase): MaGeCK Score 0.000166
- DYNLL1 (dynein light chain LC8-type 1): MaGeCK Score 0.000282
- PPP4R3A (protein phosphatase 4 regulatory subunit 3A): MaGeCK Score 0.000643
- RBSN (rabenosyn, RAB effector): MaGeCK Score 0.000944
- CHRAC1 (chromatin accessibility complex subunit 1): MaGeCK Score 0.00109
- PPP1R12A (protein phosphatase 1 regulatory subunit 12A): MaGeCK Score 0.00128
- GNAI2 (G protein subunit alpha i2): MaGeCK Score 0.00156
- CD19 (CD19 molecule): MaGeCK Score 0.00174
- BTK (Bruton tyrosine kinase): MaGeCK Score 0.00195
- CABIN1 (calcineurin binding protein 1): MaGeCK Score 0.00243
- SPI1 (Spi-1 proto-oncogene): MaGeCK Score 0.00371
- KCTD10 (potassium channel tetramerization domain containing 10): MaGeCK Score 0.0068
- MARCKSL1 (MARCKS like 1): MaGeCK Score 0.00756
- AP2A1 (adaptor related protein complex 2 subunit alpha 1): MaGeCK Score 0.00856
- DHX36 (DEAH-box helicase 36): MaGeCK Score 0.00857
- CYFIP2 (cytoplasmic FMR1 interacting protein 2): MaGeCK Score 0.0102
- PI4KB (phosphatidylinositol 4-kinase beta): MaGeCK Score 0.017
- PTPA (protein phosphatase 2 phosphatase activator): MaGeCK Score 0.019
- DDX17 (DEAD-box helicase 17): MaGeCK Score 0.0215
- RHOH (ras homolog family member H): MaGeCK Score 0.0244
- CD81 (CD81 molecule): MaGeCK Score 0.0288
- SPEN (spen family transcriptional repressor): MaGeCK Score 0.0294
- HNRNPD (heterogeneous nuclear ribonucleoprotein D): MaGeCK Score 0.0304
- SETD1B (SET domain containing 1B, histone lysine methyltransferase): MaGeCK Score 0.0319
- HSPE1-MOB4 (HSPE1-MOB4 readthrough): MaGeCK Score 0.0379
- SEC24C (SEC24 homolog C, COPII component): MaGeCK Score 0.0393
- STRIP1 (striatin interacting protein 1): MaGeCK Score 0.0926
- MED25 (mediator complex subunit 25): MaGeCK Score 0.114
- SESN2 (sestrin 2): MaGeCK Score 0.12
- RBM38 (RNA binding motif protein 38): MaGeCK Score 0.157
- CUL3 (cullin 3): MaGeCK Score 0.192
- RAC2 (Rac family small GTPase 2): MaGeCK Score 0.206
- UPK3A (uroplakin 3A): MaGeCK Score 0.227
- CCDC32 (coiled-coil domain containing 32): MaGeCK Score 0.25
- FIG4 (FIG4 phosphoinositide 5-phosphatase): MaGeCK Score 0.292
- METTL22 (methyltransferase 22, Kin17 lysine): MaGeCK Score 0.296
- FURIN (furin, paired basic amino acid cleaving enzyme): MaGeCK Score 0.317

Screen: Increased resistance to chimeric monoclonal antibody in OCI-Ly7, Rituximab 25 µg/mL
Hit genes are genes whose loss confers increased resistance to a chimeric monoclonal antibody against CD20 (Rituximab) followed by repeated exposure to CDC (complement-dependent cytotoxicity) conditions in a diffuse large B-cell lymphoma cell line
Cells: OCI-Ly7 (Diffuse Large B-cell Lymphoma Cell)
Setup: Drug Exposure, 21 Days, Rituximab 25 µg/mL
Phenotype: response to chemicals
